# Mouse cochlea 4 weeks vs 15 weeks GSE35234 aging:157

Organism: Mus musculus
Source: Enrichr library Aging Perturbations from GEO
Set type: genes differentially expressed between older and younger samples
Resource: http://www.ncbi.nlm.nih.gov/geo/

Up-regulated or higher (287):
H4c18 Sapcd2 Slco1c1 Edn1 Emid1 Oip5 Mdh2 Nat8f1 Tnfrsf11b Dlx3 Mafk Cyp4b1-ps2 Ccn4 Rerg Klra1 H2ac11 2900060B14Rik Chst2 Id3 Ear4 Fam240b Prol1 0610009L18Rik Tcn2 Kdm5d
Chp2 Mettl5 Ano1 1700025G04Rik Tesc Vstm4 Ly96 Cx3cr1 Mt3 Trim56 Srp72 Gm57858 Cldn25 Cldn5 Aqp5 Rhag Tmem263 Tmem42 Rflna Tmem213 Col4a1 Mageb16 Ifrd2 2310011J03Rik Tyrobp
Eif2s3y Mxd3 H2ac7 Dmac2 Ctss Psmb1 Higd1b Inka1 Plek2 H4c3 Rxfp3 Cmpk1 Bbln Rlbp1 Prep H4c14 Ca2 Pym1 C730026J16 Ifitm5 Bmal1 Slc4a11 Tmcc2 Dnajc25 Icam2
Ear3 Trappc13 Col2a1 BC100530 Gsc Sumo2 Bet1 Kcnj16 Ear2 Sms-ps Jcad Slc39a1 Vgll4 Spc24 Ly6d Hpgd S100b Rnase1 Prg2 E2f4 Nxpe2 Gm21943 Sbk1 Ncmap Josd2
Igll1 Spc25 Tent5c Tmem119 Cstdc4 Col4a2 Tpd52l1 Gja4 Bpifb1 Aym1 Col1a1 Gng11 Klk1 Epx Cd79b Gm9956 Ndufa6 Tff2 Prss35 4930524J08Rik Nme3 Ndufaf3 Ear12 Tmem234 Elf1
Lockd Lipf Cdkn1a Mzb1 Tex30 Acoxl Ptprb Bglap3 Spns3 Slc31a2 Zfp637 Vpreb1a Clca2 Gm525 Arf5 Eif4ebp2 Sox18 Gdf1 Gna11 Eln 1110038B12Rik Thop1 Cox20 H3f5 Mid1
Rfesd Otos Ddx3y Otor Fcrla Mmp8 Bglap Stfa2 Dyrk3 Ppp1r1a H2ac19 Gm38413 Mmrn2 Dhrs11 Golph3l Col9a2 Abhd17a Rnf187 Nt5dc2 Gp2 Ctse Gal3st1 Ube2v1 6430590A07Rik Pnp2
Slc6a13 Dynll1 Chst3 Tnfrsf13c Cldn34c1 Ccnb1 Stfa1 Isg20 Guca1a Ern2 Actg2 Naip3l1 Ahsp Cd48 Slc12a4 Rfc4 Rnase6 Ercc1 Cyb561a3 Enpp4 Rag1 Zxda Pisd-ps2 Agpat3 Serpinb9c
Irx5 6030468B19Rik Ppef1 Cpm Slc43a1 Hbb-b2 2600006K01Rik Hras Clmp Myl3 Sdf2l1 Sarnp Rfxap Dmbt1 Gnai1 Dusp2 Fxyd3 Foxq1 Ear6 Gins2 Cldn13 Panx3 Efnb1 Fstl1 Alpl
Icam4 Sec61b Alyref2 Dek Bckdhb Mrpl36 Mcoln2 Dleu2 Sbpl Lox Zeb1os1 Sparc H2bc4 Myl2 Ear10 Ddx19a Ttr Pcp2 H2ac21 Evl Pno1 Rpusd3 Cat 9130024F11Rik Zfp809
Rec114 Klf1 0710001D07Rik Med30 Mepe Wfdc18 Bcl7a Clhc1 Ptprcap Tek Zfp691 3110040M04Rik Esco2 Wif1 Rgs5 Klhl1 Ubtd1 Gm7609 H4c9 Vpreb3 Btnl10 1810009N02Rik Fa2h Kazald1 Fpr-rs3
Chlsn Prg3 2300009A05Rik H2ac12 Ppic H4c17 H4c6 Tcf21 Tomm6 H2ac15 Ibsp Csta3

Down-regulated or lower (313):
1700024G13Rik, 2310002L09Rik, 3300002A11Rik, 6330407A03Rik, 9930031P18Rik, A130001G05Rik, Loricrin, Abcb1b, Acox2, Acta1, Actb, Actn3, Adarb1, Adcyap1, Adgrg7, Adig, Adipor1, Agrp, Akap6, Akap8l, Alas2, Aldh1a2, Alox12e, Angpt4, Ankrd1,
Ankrd23, Anxa8, Aoc1, Apmap, Arg1, Arhgap45, Arrb2, Atp10d, Atp1a2, Atp2a1, Atp2a3, AU020206, Avil, Best1, Bhlhe40, C3, Cabs1, Cacng1, Calca, Calcb, Calhm5, Cbln4, Cbr2, Ccdc192, Ccl11,
Ccl21a, CCL21C, Ccl7, Ccl8, Ccn5, Cd177, Cd274, Cd3d, Cdhr1, Cep152, Ces1f, Cfap126, Cfap144, Cfap206, Cfap299, Cfap91, Cfb, Cfd, Cfp, Chaf1a, Chrnb1, Chst5, Ciart, Cidec, Cimap3,
Cirbp, Ckm, Ckmt2, Cldn1, Cldn4, Cmya5, Cnot9, Comp, Coq10a, Cox6a2, Coxfa4l3, Cpeb1, Cpxm1, Cryba2, Crygs, Csf1, Cxcl17, Cyp2a5, Cyp2e1, Cyp2s1, Cyp4a12a, Cyp4a12b, D16Ertd472e, Dbp, Defb20,
Defb6, Dnmt3l, Dpt, Dync1h1, Dynlrb2, Ecm1, Egr1, Ehd1, Ehd3, Eif2ak2, Eif2s3x, Eno3, Eno4, Entpd2, Esm1, Fcgr4, Fcho2, Ffar4, Fgf7, Fndc7, Fos, Fpr2, Fxyd2, Gap43, Gdf15,
Gdf3, Gimap7, Gprasp2, Gstm2, H2-Aa, H2-Ab1, H2-DMb1, H2-Eb1, H2-M2, Hdc, Hk3, Hmox1, Hoxb4, Hrc, Hspa9, Hspb6, Hspb8, Icam1, Ifi27l2a, Ifit3, Igfbp4, Ighg1, Il1r2, Incenp, Inmt,
Isl1, Itga2b, Itgb7, Junb, Kdm6a, Kif21a, Klhl41, Kng1, Krt14, Krt17, Krt18, Krtdap, Lamp1, Lep, Lgals3, Lmntd2, LOC100041504, Lrig1, Ltf, Ly6a, Lypd3, Man2c1, Matn1, Mb, Mcm2,
Mcpt4, Mcpt8, Mdh1b, Med12, Mgl2, Mir17hg, Mmd2, Mmp12, Mmp3, Mmp9, Mpo, Msln, Mss51, mt-Nd5, Mup2, Mup6, Mybpc2, Myh1, Myh4, Myl1, Myl10, Mylpf, Myo9b, Myom1, Myoz1,
Napg, Ndn, Ndrg2, Neurl4, Nfkbiz, Nkd2, Nme5, Nox3, Nr1d1, Nrn1l, Nuak2, Numa1, Ogt, Or4c15b, Ostm1, Otog, Parvg, Pcdh20, Pde2a, Penk, Per1, Per2, Pgam2, Pi16, Plau,
Plppr5, Pls1, Popdc3, Prelp, Prkab2, Prph, Prr29, Prrc2a, Prss22, Cap1, Ptx3, Pvalb, Rab21, Rab27a, Rap1b, Rarres2, Rasd2, Reg3g, Retnla, Rhebl1, Zfp36, Rnft1, Rpl22, Rpl3l, Rtn2,
Ryr1, Scin, Scn11a, Sec14l3, Selenbp2, Sema4a, Serpina3b, Serpina3n, Sf3b2, Sfrp4, Sfrp5, Sftpd, Siglec1, Sik1, Sin3a, Slc13a2, Slc23a2, Mup1, Slc35d3, Slc47a1, Sln, Smpdl3b, Sncg, Snhg11, Xdh,
Spmip6, Sptlc1, Sqor, Sqstm1, St8sia2, Sun2, Tacstd2, Tagln3, Tap1, Tcap, Tekt1, Tfrc, Tmem181a, Tmem255a, Tmem45a2, Tmem62, Tmod4, Tnfrsf26, Tnnc2, Tnni2, Tnnt3, Tns4, Tob1, Tppp3, Traf1,
Trim28, Tsku, Txndc5, Txnip, Ube2d2a, Ugcg, Upk3bl, Usp5, Vav1, Vsig4, Wfdc2, Xist, Zfp763

Study: GSE35234
